BB-32-IZ10_1uM
Homo sapiens, Harmonizome dataset NIBR DRUG-seq U2OS MoA Box Gene Expression Profiles

Dose=1uM (Novartis)

Set type: drug perturbation
Association: gene-drug perturbation associations by differential expression of gene following drug perturbation
Measurement: gene expression by RNA-seq

Increased expression (16):
SCD, FASN, RPS15, APRT, MC2R, SREBF1, NCAPD2, RPS9, LAMTOR4, PRR20G, HLA-DRA, COX6C, C5orf46, NME1-NME2, SSR4, PSMB3

Decreased expression (15):
HOOK3, GOLT1A, SDHAF3, HDGFL3, NDUFA12, CDK2, ING1, ELAC2, TK2, ZMPSTE24, XPO5, ACTG1, KLHL25, SARAF, ZNF850
